docosahexaenoic acid ethyl ester
Homo sapiens, DSigDB

Evidence: expression signature from Connectivity Map microarrays

Up in MCF7 cells (6):
- AKR1C2 (aldo-keto reductase family 1 member C2)
- AKR1C3 (aldo-keto reductase family 1 member C3)
- HMOX1 (heme oxygenase 1)
- CYP1A1 (cytochrome P450 family 1 subfamily A member 1)
- AKR1C1 (aldo-keto reductase family 1 member C1)
- SLC7A11 (solute carrier family 7 member 11)

Up in PC3 cells (8):
- AMIGO2 (adhesion molecule with Ig like domain 2)
- ANGPTL4 (angiopoietin like 4)
- GCLM (glutamate-cysteine ligase modifier subunit)
- HMOX1 (heme oxygenase 1)
- HSPA1A (heat shock protein family A (Hsp70) member 1A)
- HSPA1B (heat shock protein family A (Hsp70) member 1B)
- PLIN2 (perilipin 2)
- SLC7A11 (solute carrier family 7 member 11)
